Gene list: BRD-K49094915_-666_MCF7_6.0_h_10.0_um
Species: Homo sapiens
Database: Harmonizome dataset LINCS L1000 CMAP Signatures of Differentially Expressed Genes for Small Molecules
Set type: small molecule perturbation
Association: gene-small molecule associations by differential expression of gene following small molecule perturbation
Measurement: gene expression by L1000 assay

Increased expression (53):
- MYCL (MYCL proto-oncogene, bHLH transcription factor)
- NDRG1 (N-myc downstream regulated 1)
- 1060P11.3
- MYC (MYC proto-oncogene, bHLH transcription factor)
- BNIP3 (BCL2 interacting protein 3)
- PLOD2 (procollagen-lysine,2-oxoglutarate 5-dioxygenase 2)
- STC2 (stanniocalcin 2)
- TOX3 (TOX high mobility group box family member 3)
- SLC6A8 (solute carrier family 6 member 8)
- NIBAN1 (niban apoptosis regulator 1)
- CITED2 (Cbp/p300 interacting transactivator with ED-rich tail 2)
- SLC16A3 (solute carrier family 16 member 3)
- KCTD14 (potassium channel tetramerization domain containing 14)
- TMSB15A (thymosin beta 15A)
- DDIT4 (DNA damage inducible transcript 4)
- MAPKAPK5 (MAPK activated protein kinase 5)
- ZNF586 (zinc finger protein 586)
- HK2 (hexokinase 2)
- PGM1 (phosphoglucomutase 1)
- LY96 (lymphocyte antigen 96)
- P4HA1 (prolyl 4-hydroxylase subunit alpha 1)
- TBX3 (T-box transcription factor 3)
- LEF1 (lymphoid enhancer binding factor 1)
- LGALS8 (galectin 8)
- ENO2 (enolase 2)
- RALGDS (ral guanine nucleotide dissociation stimulator)
- TLCD3A (TLC domain containing 3A)
- TFF3 (trefoil factor 3)
- KDM3A (lysine demethylase 3A)
- SPON1 (spondin 1)
- TFRC (transferrin receptor)
- SCNN1A (sodium channel epithelial 1 subunit alpha)
- VEGFA (vascular endothelial growth factor A)
- MMP12 (matrix metallopeptidase 12)
- IGFBP2 (insulin like growth factor binding protein 2)
- ERP29 (endoplasmic reticulum protein 29)
- AZGP1 (alpha-2-glycoprotein 1, zinc-binding)
- AK4 (adenylate kinase 4)
- NTS (neurotensin)
- CLNS1A (chloride nucleotide-sensitive channel 1A)
- ATP6V1D (ATPase H+ transporting V1 subunit D)
- CHI3L1 (chitinase 3 like 1)
- DDX3Y (DEAD-box helicase 3 Y-linked)
- MXI1 (MAX interactor 1, dimerization protein)
- CXADR (CXADR cell adhesion molecule)
- NEFH (neurofilament heavy chain)
- ANG (angiogenin)
- TMEM158 (transmembrane protein 158)
- PGK1 (phosphoglycerate kinase 1)
- BNIP3L (BCL2 interacting protein 3 like)
- AAMDC (adipogenesis associated Mth938 domain containing)
- ALDOC (aldolase, fructose-bisphosphate C)
- PEA15 (proliferation and apoptosis adaptor protein 15)

Decreased expression (27):
- VNN1 (vanin 1)
- CCL19 (C-C motif chemokine ligand 19)
- PDGFRL (platelet derived growth factor receptor like)
- KIF14 (kinesin family member 14)
- ELANE (elastase, neutrophil expressed)
- CST7 (cystatin F)
- DUSP6 (dual specificity phosphatase 6)
- RELN (reelin)
- TARP (TCR gamma alternate reading frame protein)
- DKK1 (dickkopf Wnt signaling pathway inhibitor 1)
- CXCL12 (C-X-C motif chemokine ligand 12)
- ADIRF (adipogenesis regulatory factor)
- PTGDS (prostaglandin D2 synthase)
- TSPYL5 (TSPY like 5)
- DCXR (dicarbonyl and L-xylulose reductase)
- THBS1 (thrombospondin 1)
- AZU1 (azurocidin 1)
- LTF (lactotransferrin)
- TBCB (tubulin folding cofactor B)
- RPS11 (ribosomal protein S11)
- PSENEN (presenilin enhancer, gamma-secretase subunit)
- HSPB8 (heat shock protein family B (small) member 8)
- CRISP3 (cysteine rich secretory protein 3)
- PCOLCE (procollagen C-endopeptidase enhancer)
- LGALS1 (galectin 1)
- LPAR1 (lysophosphatidic acid receptor 1)
- CTSG (cathepsin G)
